GSE122711_2_v_3_mpc1_mouse
Mus musculus (genes given as human orthologs), Harmonizome dataset RummaGEO Gene Perturbation Signatures

wt cd4 rep strain c57bl/6 spleen cell mpc1 fl/fl cd3+ cd4+ facs sorted splenocytes vs ko cd8 rep strain c57bl/6 spleen cell vav cre mpc1 fl/fl cd3+ cd8+ facs sorted splenocytes (RummaGEO, )

Study: GSE122711
Link: https://rummageo.com/term-search?q=GSE122711
Set type: gene perturbation
Association: gene-gene perturbation associations by differential expression of genes across RNA-seq samples from NCBI GEO
Measurement: gene expression by RNA-seq

Increased expression (829):
AAAS, AATF, ABCA2, ABCB1, ABCB6, ABHD14A, ABR, ACAA2, ACAP3, ACP5, ACSBG1, ACSS1, ACTN2, ADAM19, ADCY7, ADGRB2, ADGRG5, AEN, AFDN, AFMID, AGPAT2, AGPAT4, AHDC1, AHI1, AHNAK,
AIMP2, AK3, AKR1A1, ALKBH1, AMPD2, ANAPC5, ANGPTL4, ANKRD10, ANXA6, ANXA7, AP1AR, AP1G2, AQP3, ARHGAP26, ARHGEF2, ARL4C, ARL6IP5, ARMCX4, ARPC1B, ATIC, ATP5F1B, ATP5MC1, ATP8B4, ATXN7L2, B3GAT3,
B3GNT5, B3GNT9, B4GALNT1, B4GALT5, B4GALT7, BACE1, BAG2, BAIAP3, BAZ1A, BBC3, BCL2L11, BCL9L, BCS1L, BEND4, BEND6, BID, BIN2, BLMH, BOP1, BYSL, C12orf57, C19orf38, C1QBP, C21orf91, C3orf38,
C9orf50, CA12, CABIN1, CAD, CAMK1D, CAMK2G, CBX8, CCDC102A, CCDC180, CCDC181, CCDC191, CCL5, CCNE1, CCNQ, CCR9, CD160, CD226, CD3D, CD48, CD7, CD72, CD8A, CD8B, CDC14B, CDC37,
CDC42BPG, CDK5RAP2, CDR2L, CDT1, CDV3, CENPV, CEP57L1, CERCAM, CFAP410, CHD1L, CHD7, CHKA, CHPT1, CHST11, CHST15, CHSY1, CIPC, CLCF1, CLSTN1, CLUH, CLYBL, CNOT1, CNOT6L, CNTRL, COL23A1,
COMMD10, COMTD1, COQ9, COTL1, COX5B, COX8A, CPSF1, CRACR2A, CRTAM, CSNK1D, CSNK2B, CST7, CTSA, CTSC, CTSD, CTSW, CUEDC2, CUL7, CUL9, CUTA, CXCR3, CXXC5, CYB5R5, CYTH4, DAGLB,
DAP, DAPK2, DBNL, DCLRE1B, DCPS, DCTD, DDX18, DDX21, DDX27, DDX31, DDX54, DENND4A, DENND4C, DHX16, DHX33, DISC1, DKC1, DMRTA1, DNAAF5, DNAJC15, DNAJC27, DNAJC9, DNM2, DOCK10, DOCK5,
DOHH, DPH2, DPH5, DPM3, DPP4, DPY19L1, DSE, DSTN, DUS2, DUS3L, DYRK4, EBNA1BP2, EEF1A1, EEF1B2, EEF1D, EEF1G, EEF2, EEF2K, EFCAB7, EFHD2, EHD1, EHD3, EIF2B3, EIF3A, EIF3B,
EIF3D, EIF3G, EIF3K, EIF3L, EIF4A1, EIF5A, ELOVL7, ELP3, EML3, ENG, ENTR1, ENTREP3, EOMES, EPSTI1, ERAP1, ERI3, ERMP1, ERRFI1, ETFDH, EVC2, EVI2B, EXOC4, EXOSC1, EXT2, F2R,
F2RL1, FAM117A, FAM135B, FAM13B, FAM234A, FAM241A, FARSB, FASTKD2, FBXO28, FCGRT, FCHO1, FDX2, FDXR, FGF13, FHL2, FKBP8, FLOT1, FNBP1, FNDC3B, FOCAD, FOS, FOSB, FPGS, FRMD4A, FRRS1,
FTSJ3, FZD5, G0S2, GAA, GAB3, GABBR1, GADD45GIP1, GALNT2, GANC, GARIN3, GARS1, GART, GAS7, GATAD2A, GCK, GCSH, GEMIN5, GEMIN7, GGT1, GLIPR2, GLYR1, GMNN, GNAS, GNG2, GNL3,
GNPTAB, GNPTG, GOLIM4, GOLM1, GOLM2, GORASP2, GPD1L, GPR15, GPR160, GPR55, GPR65, GPR68, GPRIN3, GPSM1, GRAMD1B, GRAMD2B, GRIA3, GRK2, GRPEL1, GRWD1, GTF2F1, GTF2IRD2, GUSB, HAAO, HADHA,
HCN4, HCST, HDAC4, HDAC7, HDGFL3, HDLBP, HEATR1, HEATR3, HEATR9, HGSNAT, HID1, HIP1R, HIPK1, HIRIP3, HK2, HLA-DOA, HM13, HMGA1, HMGXB3, HOPX, HRH2, HSCB, HSPA9, HSPBP1, HSPD1,
HSPE1, ICAM1, IDH3A, IDH3G, IER3, IFITM10, IFNAR2, IFNGR1, IFRD2, IFT54, IL10RB, IL15RA, IL18RAP, IL2RB, ILDR1, IMPDH2, INTS13, INTS3, IPO4, IPO7, IQGAP2, IQSEC1, IRAK1, ITGAE, ITPRIPL2,
JAK1, JAML, JPT1, KARS1, KATNB1, KCNA2, KCNA3, KCNC1, KCNJ8, KCTD15, KIAA1671, KIF7, KIFC3, KLF2, KLHL23, KLK8, KLRK1, KTI12, KXD1, L3MBTL2, LAMB3, LARP1, LAX1, LGALS3BP, LIMD1,
LIMK1, LIMK2, LLGL2, LONP1, LPCAT4, LPIN1, LPXN, LRRC59, LRRK1, LRWD1, LSM4, LY9, MAFK, MAGOHB, MAK16, MALT1, MAP4K4, MAP7D1, MAST3, MBP, MCAM, MCOLN2, MCTP2, MEN1, METTL1,
MGAT4A, MICAL1, MIDEAS, MIF, MIGA1, MLLT1, MMAB, MNS1, MOB2, MOGS, MPND, MPPE1, MRI1, MRM1, MRM3, MRPL54, MSH2, MSTO1, MTA3, MTG1, MTHFD1, MTHFD1L, MTMR1, MTR, MTRR,
MUTYH, MVB12A, MYBBP1A, MYC, MYG1, MYO18B, MYO1F, MYO3B, MYO9B, N4BP1, N4BP3, NAT10, NBDY, NBEAL2, NCALD, NCF1, NCKAP1, NDUFA10, NDUFA7, NDUFS7, NDUFV3, NEDD4, NEFH, NHP2, NIFK,
NKG7, NKRF, NLRC3, NLRC5, NMNAT2, NMRK1, NOA1, NOC2L, NOD1, NOL6, NOL9, NOLC1, NOP16, NOP2, NOP56, NOP58, NPTN, NR4A2, NRARP, NRP2, NSMAF, NSUN2, NTAQ1, NUB1, NUDC,
NUDT5, NUP93, OAS3, ODC1, OPLAH, ORAI3, ORMDL2, OSBPL5, OSBPL6, OSTF1, OXNAD1, P3H4, PA2G4, PABPC1, PABPC4, PADI2, PALM2AKAP2, PARK7, PARN, PARVG, PCCA, PCDHA6, PDCD6IP, PDE2A, PDE7A,
PDGFB, PDK3, PDLIM7, PEAK1, PES1, PFKP, PGAM1, PGAP3, PHB1, PHB2, PHF21B, PHGDH, PIGA, PIGQ, PIK3R5, PIM2, PKP4, PLAC8, PLCE1, PLCXD2, PLD3, PLEK, PLEKHA5, PLEKHA6, PLEKHG3,
PLTP, PMAIP1, PNPO, POGK, POLR1B, POLR1C, POLR1E, POLR2E, POLR3B, PPAN, PPP1R9B, PPP2CB, PPP3CC, PPRC1, PRAG1, PRDM11, PREX1, PRF1, PRKAR1A, PRMT5, PRMT7, PRPF19, PRSS12, PSMA7, PSMB10,
PSME1, PSME2, PTK2B, PTP4A3, PTPN22, PTPN4, PTPN6, PUM3, PUS1, PUS7, PUSL1, PWP2, PXN, QARS1, QRFP, QSOX2, QTRT1, QTRT2, RAB19, RAB8A, RACGAP1, RACK1, RAE1, RANBP3, RBBP7,
RBCK1, RBM19, RCL1, RCN1, RCN3, RECK, RELT, RFC1, RFX2, RGS3, RHOQ, RIC8B, RIDA, RILPL2, RMND5B, RNF122, RNF125, RNF126, RNF144A, RNF213, RNF4, ROM1, RPGRIP1, RPL10, RPL10A,
RPL18, RPL18A, RPL23A, RPL28, RPL29, RPL3, RPL32, RPL4, RPL41, RPL7A, RPLP0, RPS10, RPS11, RPS14, RPS18, RPS2, RPS27A, RPS28, RPS5, RPS6KC1, RPSA, RPTOR, RRAGB, RRAS2, RRP12,
RRP15, RRP1B, RRP7A, RSL24D1, RTCB, RUNX2, RUNX3, RUSC1, RUVBL2, S100PBP, S1PR5, SAMD3, SAP30, SARAF, SCFD2, SEC11C, SEC61B, SECISBP2, SELL, SELPLG, SEMA4A, SEMA4F, SERF2, SERP2, SERPINI1,
SF3B3, SFXN3, SGK1, SHARPIN, SHFL, SHISA2, SHMT1, SHMT2, SIDT1, SIKE1, SIMC1, SIRT3, SLA2, SLAMF7, SLC11A2, SLC12A7, SLC16A1, SLC18A1, SLC25A22, SLC25A3, SLC25A33, SLC25A4, SLC25A51, SLC25A53, SLC26A11,
SLC2A3, SLC35F2, SLC37A1, SLC38A1, SLC38A10, SLC39A14, SLC39A6, SLC3A2, SLC43A1, SLC43A2, SLC6A19, SLC9A7, SLCO3A1, SMAP2, SMIM3, SMPDL3B, SMYD1, SMYD2, SMYD3, SNAI3, SND1, SNRPN, SNTB2, SNU13, SNX4,
SORL1, SPATA13, SPICE1, SPPL3, SPRY2, SRGAP3, SRM, SS18, SSR4, SSX2IP, ST3GAL3, ST3GAL4, ST3GAL6, ST6GALNAC4, ST7, STAT4, STC2, STRADA, STX1A, STX2, SUGT1, SUPT5H, SURF2, SVBP, SYDE1,
SYDE2, SYT6, SYTL3, TACC1, TAF4B, TAGAP, TANC1, TAPBPL, TARS1, TASL, TBC1D2B, TBC1D31, TBL3, TBX21, TBXA2R, TCF12, TCP11L2, TEC, TELO2, TEX9, TFIP11, TGFBRAP1, THEMIS, THOP1, THTPA,
THY1, TIMM10, TKT, TLE4, TM6SF1, TMA16, TMED1, TMED3, TMEM107, TMEM108, TMEM131L, TMEM184A, TMEM186, TMEM221, TMSB10, TNFSF10, TOGARAM1, TONSL, TPI1, TPST2, TRIM28, TRMT1, TRMT61A, TRPM1, TSEN54,
TSPAN4, TSPAN5, TSPAN9, TSR1, TSR3, TTC7B, TUBB, TUBB3, TUFM, TXNDC5, TXNRD1, UBAP2, UBAP2L, UBE2G2, UBE2I, UMPS, URB2, USP11, USP20, USP48, UTP14A, UTP15, VARS1, VPS28, WDR18,
WDR19, WDR24, WDR3, WDR43, WDR74, WDR77, WDR89, WDTC1, WLS, WRN, WRNIP1, XRCC6, XRN2, YBX3, YEATS2, YPEL1, ZBTB7A, ZCCHC18, ZCCHC2, ZCWPW1, ZDHHC8, ZMYND19, ZNF202, ZNF239, ZNF296,
ZNF516, ZNF827, ZPR1, ZYX

Decreased expression (1441):
SMAD5, RASAL1, BMP7, DSTYK, ANKRD12, TNFRSF13B, BAG3, TTN, NABP1, MLEC, CMTM4, PHYH, ZBTB16, CDON, ZNF623, TNFRSF4, HSD3B7, FSD2, PKP3, NCOA2, WNT3, ZFAND3, RGS14, ZFYVE16, GNB4,
MANSC1, CEP97, TMIE, SLC11A1, BNIPL, UBE2J1, IL4, LZTS1, NXPE3, INPP5A, COPG2, DYNLL2, C3orf70, ZFP14, CFLAR, ALOX15B, MOSPD2, FBXO17, PSIP1, CLEC9A, BHLHE41, ABHD17C, APLP1, PDE4B, MAST2,
SLC36A4, PPP1R10, FAM3C, ACSL3, MISO1, CERS4, GIMAP1, MBLAC1, RALGPS2, TRPV6, IL21, TMEM273, LIMD2, PSEN2, ELL2, KDR, KCNMB4, IRF5, DNAJC4, CRLF3, ZDHHC17, YPEL2, REC8, IL17RB, AFAP1,
PPP1CB, GPSM3, SLC4A8, ZMYND8, RNASE4, GPR132, IGFBP4, LNPK, C6, PROS1, HNRNPLL, PPIG, KCNF1, SUSD2, GDPD3, VAMP1, SELENOP, CCDC90B, TMEM65, SERF1B, PNMA8C, MYO5A, EPM2AIP1, CDC42EP4, IGFBP7,
MGRN1, ITPRIPL1, MAP3K12, RHBDL3, CHTOP, GLCCI1, OAZ2, TMEM106A, RAB5B, VAV2, STRA6, ENSA, SLC35A5, SNX20, CYP2S1, SH3BGRL, CTNNA1, NFIX, XPR1, XXYLT1, ASH1L, PIK3CB, CD28, PKN2, ALOX5,
METTL21A, SCRIB, CIMAP3, ACTG2, PTER, OTUD1, SPOP, POLR3F, CTTN, FDFT1, RSRC2, TMEM106B, DCST1, ASAH2, NEMP2, CYBRD1, RSU1, SUMF1, IFNGR2, MED13L, ARID3A, MAZ, BBS4, HINT3, AFF4,
POLG, POLG2, NIPAL1, PCSK1, SERTAD3, GTF2A2, PARP14, MKLN1, PRRT2, CD5, ARHGAP25, SECISBP2L, MICAL3, DNAJC6, SNX14, DAPK1, TMEM63A, CLSTN3, TRIM16, ARMCX3, KIF13A, CPD, PHTF2, RNF216, STING1,
ZBTB38, EXT1, TRIM36, PTPN3, CTSB, H1-0, PTMS, LIMS1, PODNL1, YIPF4, ITM2B, CAND1, HECA, CACNA2D4, KBTBD11, CCR1, GLRX, CD247, HELB, ZNF281, GALNT4, CEMIP2, SKAP2, SERINC3, PFKM,
SYP, PIAS2, HSPA4L, CASS4, CD300LF, ACAP2, EPS15, NXPE4, SKI, LUC7L3, PLA2G4F, ARL14EP, MAGI3, ZC3H7A, ENTHD1, MICU1, LYSMD4, USP38, EBI3, PLCL1, ZBTB37, BMP2K, ATP2C1, ATP9A, NUMB,
RBAK, LCLAT1, DGKA, MTHFD2, CSGALNACT1, NYAP1, TRAK1, B3GALT2, LRRFIP2, SYNJ2, MLLT3, FECH, DRAM2, MBOAT1, BPHL, RASA1, NDST2, LIPA, WDFY2, FHIP1A, MARCHF1, ETV3, TRIB3, TMEM217B, DAPP1,
WDR12, ASB2, SARDH, CLEC1B, HAPSTR1, STX7, NRP1, DDX5, TP53INP1, SMC6, RTF1, ALDH2, GPR83, CD6, PDHA1, CPE, PAFAH1B1, SGPP1, PLEKHA7, SRSF1, LRRC42, TSPAN32, RNPC3, RMP64, PDLIM4,
IL1B, IZUMO1R, TRIM24, OSBPL9, RNF139, CARF, BTC, JAZF1, ARHGAP12, LAMC1, SH3RF1, VCAM1, TUBB2A, GALNT6, AKT3, RALGDS, RNF168, EVI5, CD200R1, MSI2, GYPC, GPCPD1, BCDIN3D, RAB30, PRPF38B,
ZFP1, CDH24, LCP2, CEP95, RPA1, TSPAN14, PIK3R3, APLP2, GPR155, HSDL1, SLF2, DOK4, IGSF6, MRGBP, RAPGEF5, STAU2, MYO1E, SLC44A1, STK39, COX16, CITED4, POFUT3, DHX58, MCUB, ARHGEF33,
PJA1, SH3BGRL2, PLCB4, SLC12A2, TMCC1, CD2AP, EEIG1, NHSL1, PODXL2, LYSMD3, IL23R, PTPRJ, ERBB2, ATE1, STAMBPL1, SPACA1, SPIN4, LPCAT1, ADCY6, GCNT2, USP6NL, SUCO, SFPQ, GORASP1, MRC1,
CBR1, NEO1, SEMA3D, LRRCC1, ASAH1, CCDC22, KANSL2, CD99L2, NIF3L1, TMEM168, TAF7, ZRANB1, SGMS2, LRP8, GPRASP1, ZDHHC23, FAM8A1, KRABD3, SCN2B, MTMR4, CAND2, TCF7L2, CISH, LTA, HMGCR,
PKM, ZSWIM8, ADAM12, MEX3C, CCDC141, SLC22A2, SBF2, ACER2, PFKFB4, RCN2, BZW2, C1QA, SH3D19, CCR3, FLRT2, SMCHD1, TMEM154, MAST4, CREBZF, DCST2, PTAFR, SESN1, CCDC152, MICALL1, MSH6,
C1QB, DYNC1LI2, RUNX1, GATA2, LEMD3, SLC12A6, CPSF6, COMMD8, SOX4, SLC41A3, GCC1, RAB3GAP1, TMEM176A, SPATS2L, LAD1, PDK1, ARHGEF11, PRIMPOL, TBC1D4, GATA1, SERTAD2, PADI3, PTPN7, PARD3, JUP,
BTBD8, CHD3, CACNB1, BMAL1, GRHL1, DNAAF9, PPP1R21, TNIP2, ARID5B, HDAC1, RCAN3, CHST2, GTPBP8, TJP2, APP, MAF, ABCG2, ASCC3, ZNF704, GNG12, SLC2A6, PCYT1A, LGMN, FBXW10, DDR1,
QKI, ETS1, TMBIM4, FAM81A, TMEM35A, DHCR24, ANKRD6, SULF2, ARNT2, GPRC5B, PCBP4, ADAMTSL4, CALCRL, CC2D2B, JCHAIN, CHN2, PMEPA1, ERC1, SPRY1, DST, OARD1, KBTBD8, GATA3, ZNF597, WDR26,
TGM2, CADM1, OSM, IFIH1, IGF2BP1, ARRDC2, TERT, EPCIP, P2RY14, RAMP1, CCR6, IL2RA, SRC, VPS54, PHF20L1, GPNMB, DENND11, PTGIR, PLXNA3, ALCAM, TMEM158, SCN5A, MEAF6, SLC25A37, CD84,
TTYH2, PARD6G, PECAM1, FAH, MINPP1, ATP1A3, DLG3, DENND5A, INPP4A, LEPROT, TPD52, P4HA2, CTLA4, BAZ2B, SNX18, SLC24A5, NEBL, RAB5A, MOB4, ZNF740, WASL, SIRT1, FGF16, FASLG, SSH1,
HIF1A, PRRG1, ADARB1, POU2F1, CYB561D1, SMIM8, SNX13, RGL1, PRDX4, SETD3, LAPTM4B, TMEM26, HCK, KIF5B, TMEM41B, CABP1, CEP290, ATXN3, FKBP1A, MINDY2, SLC48A1, ACVR1C, TEX2, GLCE, H2AC25,
ATP11C, REST, SLC26A1, ANGPTL2, ARHGAP1, MSMO1, MVP, KCTD17, CCRL2, TNFAIP2, ALDOC, INPP4B, PEX11A, RABGAP1L, AKAP10, SREBF2, CHRM4, ECI1, TRH, PPARG, BACH2, ADGRL2, LRRC2, AXL, PDZK1IP1,
CCDC9, MCL1, PPP2R5C, ACSL1, PRDM1, TMEM64, TBP, PTPN5, PTPRA, IFT81, HSBP1, HOMER1, CAPN3, RIPOR3, SFMBT2, ZNF143, HNRNPDL, EXOC6, FHDC1, SESTD1, PLEKHA8, PRKCE, KCTD20, TBC1D9, RORA,
MARCHF6, CD37, SIPA1L1, VEZT, ATP8A1, DHRS3, GNL1, TRPM7, METTL9, TUG1, ZNF287, TASOR, DNAJB5, JRKL, STX6, ETV5, PIGC, TBC1D30, IL36R, WFIKKN2, ERGIC2, CDHR3, PCYT2, C9orf85, FARP1,
TRNT1, IL6R, SNX2, BOLL, HCFC2, SHC1, RLN3, ALG11, LDAH, MTUS1, SEC16B, HNRNPA3, TMCC3, CHL1, MLH3, GOLGA1, SLC40A1, SDC3, MMAA, UBD, CRYBG3, PPFIBP1, KY, ANKRD13C, PIGM,
DUSP10, IFIT2, GIMAP8, ENPP5, PTPRF, CHRM3, CEP112, DENND2C, ITM2C, PRDM16, ARHGAP20, ITGA7, NCMAP, TMEM62, INSIG1, DGKZ, RIN2, AKAP12, CD4, NDRG3, BTLA, SERINC5, CBX6, ZFP2, MEGF9,
PTGFRN, C1orf74, SNN, SQLE, SPOCK2, SLC16A3, BOC, AQR, OSGIN1, HDAC11, ADK, ABHD13, CSF1, TMEM164, TLR8, RAB14, IBTK, AGER, SLC26A2, CARD9, CD81, LIPE, SMOX, IGSF9, MAN1C1,
FCER1A, PGAP1, OXCT1, ARHGAP5, CNTLN, COL24A1, TYRO3, ACVRL1, KRT18, MDFIC, DNTT, VPS37A, TNKS2, ARHGAP15, RXYLT1, KIF3A, DNAJB14, DHRS13, CHMP3, FAAH, LEF1, ERBB3, ESPN, ST8SIA1, FAM168A,
ITIH5, ARHGAP29, ZNF174, SERPINA9, PPP1R3B, KCTD6, ATP1B1, PWWP3A, ARMC3, TES, IMPG2, MARCKS, CACNA1S, CDKL2, C16orf54, MIF4GD, AREG, DAAM1, AP4E1, HPN, GRID2IP, GGT5, ATP6V1D, PLXNB1, CCR4,
TGFB3, CLCN4, MEFV, PTBP3, SLAMF1, CDC42BPB, MTSS1, PTS, HPS3, TRPM2, ZUP1, TIA1, ZMYM4, RBM24, TRAT1, FLOT2, SDC4, NIPSNAP2, IDI1, SLC16A9, SFT2D2, TANK, KIF1B, TREM1, DONSON,
LIG4, NEDD9, FRAT1, PALS1, CTDSP2, NNT, CNIH4, STON2, ACVR1B, HMGN3, ITGB3, SALL2, MARCKSL1, ZSCAN2, TNFRSF19, CERS6, FUOM, BCLAF3, SLC38A9, RERE, SLC51A, MAPK1IP1L, RASSF3, MAP3K5, CD83,
EAF2, SOCS2, SPTB, FMR1, CCM2, DENND10, SLAMF6, TMEM71, HPGDS, RB1, CCDC88A, SAMHD1, GALNT9, IDH1, SLC45A3, ANKRD46, RAB11A, SPCS2, ATXN7L3B, SWAP70, IRAK3, RORC, C3orf80, KAT6B, WAPL,
DIP2A, TCAIM, SDCBP2, AZIN2, GPR107, CAPG, RUFY2, ADAM15, CAVIN1, KCNC2, RETREG1, PLA2G7, EPB41L2, HAP1, P4HA1, TRPM6, IWS1, KLHL3, TDRD3, PADI1, CD300C, MED13, PFN2, STON1, SIRAL2,
F13A1, CYFIP1, ATMIN, BICRAL, RCOR3, C6orf47, EFCAB3, VIPR1, MERTK, ETS2, SASH1, UROS, LACC1, STOX1, MITF, TSSC4, MAPK11, KCNN4, BLVRB, NDFIP1, CHD2, CTCF, CYSLTR1, DERL2, PDCD1LG2,
FGD5, HPGD, NEK7, EXPH5, GABPB1, DCTN6, BCL11B, TRUB1, CTSS, IGSF23, PLXNA1, P2RY13, CTDSPL, TTC14, ENPP1, SFMBT1, SRXN1, KIAA0930, LANCL2, PHLDB1, STK38, ACP2, FLT3LG, SLC25A23, ZRANB2,
DYNLT3, SEC63, ZNF521, ARC, MAP3K1, NCOA7, CTDSPL2, RALB, PGGHG, CYP51A1, DHX40, AHR, TENT5C, CD80, NEK4, SUSD3, NFE2L2, TECPR1, SLC7A10, ERMN, PPM1B, USP46, USP33, EIF2AK3, RAB33B,
MCUR1, PKDCC, RAPH1, STAM, MYO10, CNST, CLEC4G, IL18, ZSCAN10, ITGA9, CEP170B, TMEM156, PPM1L, RYR3, TRIB1, SRGAP1, RIPOR1, MTX2, RNF2, SQOR, TESPA1, GLTP, ZNF322, C9orf72, ARHGEF10,
P2RX7, SDHAF1, ZNF831, PANK3, CHD9, STAT5B, DNASE2, ZCCHC24, L1CAM, PARP3, TMEM191C, TEX26, SGMS1, TASP1, SLC15A3, CCNG2, TGFBR2, HNRNPU, SH2D4B, WDR44, CD9, POLR2A, EVPL, CLK4, FRMD6,
TSPAN13, ADAM8, QPRT, TRA2A, BRDT, LYZL4, RBL2, PIKFYVE, CASTOR1, ZBTB7B, FFAR2, PDE4D, MYH15, MSRB3, MPRIP, ARNT, GTF2A1, CAST, SLCO2B1, PRG4, SIAH3, DSEL, YPEL5, RP2, RASSF8,
MAP2K6, PRDM10, FOXP3, ZNF219, SMIM10L2A, GABRR2, CR2, CNOT6, CLEC4D, KDM7A, CAMK4, BBLN, SCG5, MPZL3, FNDC3A, EFNA4, C2CD5, GSN, PAXBP1, VASH2, GSDME, B3GALNT1, CNOT12, KSR1, OPTN,
LDHB, TMEM161B, ARID4B, TWSG1, GUCY1A1, HIPK3, GPR137C, IFT80, GLIS3, TM9SF3, KLHL15, POT1, LEPROTL1, ST8SIA4, XYLT1, RABL3, CHIC1, C9orf152, PSTPIP2, SAV1, STT3B, MAP4K3, CRISPLD2, SACK1G, DSCAM,
CYLD, IKZF4, AACS, EOGT, MINDY3, MSRB2, ARHGAP10, PLAGL1, CACNB3, ZNF770, ZFP28, NIBAN1, CPM, LBH, ST8SIA6, MFHAS1, MGARP, FMO5, ZNRF1, SLC4A7, PRICKLE1, ECM1, TDRD9, ATCAY, IL9R,
TMUB1, NR3C1, TLR4, FOXO1, HSPA12A, SLC22A15, PIP4K2A, DYNC2I1, PLIN2, ST6GAL1, CACNA1D, DNAJC10, NTN1, PLXNB2, BMPR2, XBP1, SLC9A6, TBC1D16, FRMD5, RFLNB, SRPK1, IRF9, RNF103, EHBP1, PTPN13,
NLRX1, REV1, JAK2, KANSL1L, TGIF2, LENG9, CISD2, WSB1, CCS, KCNJ16, IRAK2, DOCK4, HACD3, EPAS1, IL33R, MPI, MSL2, PBRM1, ADIPOR2, TNFRSF25, TPP2, ZC3H12C, IRF6, PHACTR2, RASGRP1,
NCOA1, ZSCAN29, TNFSF11, CD200, LMBRD2, DPY19L4, ZMYM1, BIRC2, NRIP1, ITGB5, LATS2, SCAPER, VAV3, OTUD7B, CDIPT, KMT5B, SIRT5, SCCPDH, SYT14, EPB41L1, SF3B1, LRRC66, CLIP2, EPHB6, CDC37L1,
CMTM6, HNRNPA2B1, AP3M1, ORM1, INSR, QSER1, C18orf54, MAGED2, RNF19A, YOD1, AHCYL2, EIF4E3, IFI30, SYPL1, PHLPP1, IL13RA1, OIT3, STX11, ENPP2, PCK2, INTS6L, GRAMD1C, CHDH, IL10, DGKH,
PRLR, LRRC32, CDC42BPA, TMEM176B, BCAS1, INPP5F, BNIP3L, TAF5, MON2, TSHZ2, SELENOS, ABHD17B, DROSHA, KBTBD7, SMIM14, CYP11A1, B4GALNT4, CHMP1B, ALS2CL, CLK1, ELAC1, ABCA5, CRY1, PCGF5, SAMD8,
IL1R2, CPEB2, CAB39, TRIB2, WFS1, ATF1, SIRPA, SLAIN2, MMP9, NRN1, MAPK9, RC3H2, PARP11, STARD5, XK, GATAD1, CAMK2D, MPC1, PFKFB3, ZNF467, INAFM2, TOP1, PTP4A2, CCNI, NOXA1,
ZNF397, BTRC, MYEF2, GPM6B, ZKSCAN8, RNF170, TLK1, ADAMTS14, USP53, CD40LG, FOXN3, DMPK, BRD10, SCRN3, DHX36, ARL15, CSF3R, SUPT7L, CLEC7A, GALNT10, ADGRE1, GCLM, CCDC71L, PTBP2, RAB3A,
CD5L, NDRG2, AVL9, HJURP, ARRDC4, MCU, RRM2B, ARHGAP31, STAG2, TMEM50B, LRIG1, SELENOW, GFER, BCAT2, NCOA3, KANSL1, CLDN10, INKA2, WSB2, CLIP3, ZFR2, HEMK1, PURB, ZNF329, LDHD,
RHOH, PIK3R2, SLC15A1, SCYL2, BCAM, AMPD3, ST3GAL2, SH3GL3, TNFRSF18, CSNK1E, OSBPL8, GPATCH11, RAB11FIP5, SLC30A1, TK2, ATP6V0A1, MYO9A, PDCD1, ANXA5, ICOS, CCDC50, CC2D2A, NPEPPS, MCTP1, CYB5A,
KLC3, ITGB8, SNAPC3, GCNT1, HOOK1, PBX2, PIK3R1, SGK3, PPM1K, KLHL5, ADD3, EXOC6B, GXYLT1, LRIF1, CDK2, RPH3AL, MAPKAPK3, CPEB4, PHF10, CAP2, GALM, MYL4, CCND1, UBE2L6, CEBPA,
SNAP47, FLT3, HEG1, TGFBR1, ASS1, TBK1, ITGA6, AMIGO2, ZBTB18, GCAT, PDIA3, VILL, DRAM1, GPR179, ATP6V0D2, CCL1, SSBP3, EDN3, CSRNP2, TIAM1, DYNLT2, FBXO33, EARS2, PTGER4, NKAPL,
MUS81, RAB3IP, SLC35B3, IKZF2, LETM2, LRRC1, ALDH1L1, CCNG1, SPSB1, PRNP, SMCO4, TCEAL3, CYTIP, CTBS, CFP, ISG20, NEU3, GJB2, SC5D, IREB2, C5, FNIP1, CASP7, RNF38, MEX3B,
PPP1R3F, TGFBR3, LONRF3, DLG4, PKN1, DECR2, PALS2, PHLDB3, FBXL3, AKAP19, CCN4, KAT2B, C3orf18, ASPH, REL, FBXO27, APPL1, BDH2, ZFP41, RND3, TEKT5, MOB3B, CEP85L, FAM151B, LDLR,
SLC1A3, IL24, ARL5B, PYROXD1, KCNIP2, PUM2, EEA1, LYN, ZDHHC2, SRSF10, PLXND1, MATN2, SPIC, CYBB, CKB, ADCY9, ADH1C, FOXA1, RTN1, PENK, LGALS7, TESC, XPO1, ITGAV, THRB,
STOM, SLC35D2, KDM5B, EPHX4, REV3L, C1QC, LMBRD1, MECP2, RFK, RAMP3, PID1, OAT, ZNF518A, ZNF280B, MYO1H, ZNF644
